# NHP2

Organism: Homo sapiens
Source: Harmonizome dataset LINCS L1000 CMAP CRISPR Knockout Consensus Signatures
Set type: gene perturbation
Association: gene-gene associations by differential expression of gene A following perturbation of gene B
Measurement: gene expression by L1000 assay

NHP2 ribonucleoprotein. This gene is a member of the H/ACA snoRNPs (small nucleolar ribonucleoproteins) gene family. snoRNPs are involved in various aspects of rRNA processing and modification and have been classified into two families: C/D and H/ACA. The H/ACA snoRNPs also include the DKC1, NOLA1 and NOLA3 proteins. These four H/ACA snoRNP proteins localize to the dense fibrillar components of nucleoli and to coiled (Cajal) bodies in the nucleus. Both 18S rRNA production and rRNA pseudouridylation are impaired if any one of the four proteins is depleted. The four H/ACA snoRNP proteins are also components of the telomerase complex. This gene encodes a protein related to Saccharomyces cerevisiae Nhp2p. Alternative splicing results in multiple transcript variants. [provided by RefSeq, Oct 2008] (NCBI Entrez Gene Database, 55651)

Increased expression (249):
MAP7 GNAS DEGS1 COMP RPS4Y1 GPX3 FAM30A SYNGR3 APOD SPATA20 TSPAN4 SPINK2 TGFBI PRKCZ MCOLN1 AGR2 ATP8A1 LIMCH1 EIF1AY FKBP11 PMP22 CBX1 PCOLCE AQP3 ADARB1
TBC1D16 CHKB MXRA7 LRRC15 ELN KDM5D NVL TCTA PTGS2 IL6R ASPN TGM2 JPT2 SKIC2 SIDT2 FASN NNMT BASP1 HTATIP2 PRAME NSMF CTSK SLCO4A1 FAM13A RBPMS
CHMP6 NOTCH2 NINJ2 FBLN1 SFTPB MYO1B DUSP2 LAMA5 CLEC3B HOPX MAF CD36 DAAM2 QDPR AKAP7 UGT2B17 CCL19 ABCG1 DSP CD320 STAT3 ABCC4 NXN ITGBL1 SFTPA2
COLEC12 TPSAB1 CXCL13 SERPINI1 COCH GSTA4 DDX3Y GGA1 ADGRF5 AKR7A2 PERP BGN CXCL14 FSTL1 RIT1 P4HTM PHACTR2 CYFIP2 MLLT3 MAP3K5 AEBP1 SCGB1A1 AMDHD2 AREG MAEA
CCN3 GALNT2 PXDC1 MET SFN NID2 GNA11 ARHGEF40 CYB5R3 ENO1 TM4SF1 NME3 STK25 LAMB2 TBCD CDK19 NOTCH3 COL4A2 NELL2 ZBED1 QPRT CRISPLD2 CDK2AP1 CGA SPRED2
FMOD FABP1 KIF1B NOTCH2NLA SLC27A2 TCF4 SEPTIN11 MPRIP PPP3CA EML3 TRAF3 FBLN2 RABEP2 UBB CCND2 NCOR2 LAMB1 PMEL GFOD3P PLPP1 ELOVL5 SLC25A6 RSAD1 P4HA1 ARL6IP5
GRSF1 PIP TAX1BP3 B3GAT3 ENPP2 SERPINB6 ASB9 BAD SLIT1 RASIP1 GGH RNF43 TMPRSS2 TSKU SFTPD GRWD1 TOX3 PLCB3 ATP1B3 ECI2 GNG11 PPARG DCLK1 SIK1 DEAF1
NETO2 MMP1 INHBA AMACR PAEP SIRT3 SLIT2 SPOCK1 IL11RA PHLDB1 KCNS3 FAM50A NME4 GNG12 PDLIM2 PCOLCE2 AGTR1 CTH PARVB PCK1 POLR2L HMGN3 S100PBP FSTL3 GAA
CCDC92 SERPINF1 TRAF5 SLC16A6 TPPP3 PNKP PLXND1 TBL1X HK1 PRDX4 TIMP3 MXD4 GOLIM4 NAXD TTR MRPL28 SPEN CDH17 LGR4 ECPAS NPLOC4 FOXF2 MAGEA3 SLAMF1 MTCL1
SOD3 ATP10A LSS PHGDH PTP4A2 COG2 RHOF COX7A2 CHERP IGFBP1 FTH1 AKT1 IP6K2 BAG2 TNK2 CHRD FCER2 PTGIS PACSIN2 B4GALT3 ITM2A PDGFRB ICAM4 C11orf24

Decreased expression (250):
CA2, MT1E, S100A8, CDC20, DHRS2, LTF, GATM, H2AC6, LYZ, KRT23, CHI3L1, GABRP, EIF5A, MT1X, PEG3, MT2A, ZDHHC6, MT1HL1, MT1H, MT1F, MT1G, AKAP12, CSTA, MMP7, SSBP2,
CLDN10, SERPINA1, S100P, PADI2, CDCA4, LY96, ANXA1, AK4, FZD6, BLNK, MS4A3, S100A9, ELANE, CFI, LPAR6, EVI2A, HHEX, ALOX5, F3, BEX1, GPM6B, PLN, PTPRZ1, TACSTD2, SFRP1,
PHLDA1, GUCY2C, TRIM22, CLEC11A, ID4, IGFBP5, DIRAS3, NCAM1, MNDA, PTPRE, SCGB2A1, IDH2, SERPINA5, CNTN1, SCNN1A, LMNB1, GYPC, CYBB, SLPI, MTUS1, FABP7, LCN2, ESR1, CSRP3, CTSG,
CXCL12, MME, MGP, TPBG, IFI16, HBB, S100A12, CCNA1, KLK10, RNASE2, SORL1, MFAP3L, CALB1, ABLIM1, FXYD3, MPO, GALNT6, HERPUD1, LMO2, KHDRBS3, PLAUR, RNASET2, MEN1, OLFM4, H2BC5,
SERPINB2, TCEAL2, FCN1, ARID4A, AOX1, CANX, MYBPC1, CX3CR1, MAL, BTG2, RASGRP1, MYO1C, WDR7, AZU1, HACD3, DLST, WNT5A, ASCL1, BAX, LGALS3, PLCB1, MUC16, DOK5, ZNF91, NEBL,
ARMCX1, RPRD1A, DNTT, PLPBP, TGFA, PODXL, TCN1, FAIM, CEP55, FCGBP, LRRC17, MUC5AC, ERP44, AOC1, CDK14, KCTD12, ALDH5A1, ALDH3B2, SLC4A1, TFDP1, HELLS, ERLIN2, CD200, DPYD, DNAJA3,
MYRF, TNKS2, H1-0, ASRGL1, MEIS2, RFC5, SERPINB8, SLC35E3, POU2AF1, CYBA, SCGB1D2, CYRIA, ELF1, ALB, GLIPR1, TMEM176B, ANPEP, DNAJB9, CORO1A, GPRC5B, ARHGEF6, DEFA4, LAPTM5, PLBD1, SCN3A,
WFDC2, C7, TMT1A, GNAQ, ZFP36L1, COG7, RSL1D1, PITX3, NCF2, CAV1, DHRS9, THEMIS2, DDR2, NPHS2, DEFB1, CPE, TM6SF1, PFKFB3, ST3GAL6, PLP1, PTGER3, FBP1, PRUNE2, CTSH, WDR43,
PNMA2, G0S2, TXNL4B, BTK, NQO1, RGS4, PMP2, HBD, ATP1A2, FAM107A, TSPAN5, CADPS2, TADA2A, PLLP, PPP1R3C, FUT8, ADAT1, TERF2, TXNL1, FCGR2A, RNF128, SOX17, GAP43, SLC2A10, CD53,
TCEA1, H2BC21, MYBL2, BHLHE41, SLC2A5, UBE2H, GATC, CAMK2N1, PELI2, KCNK12, PBX1, POPDC3, CAMP, TM9SF3, AP1S1, NPIPB3, TLR5, NRCAM, DSCC1, LILRA2, OPHN1, LST1, SHOC2, NHERF1, C1orf54

Link: https://ncbi.nlm.nih.gov/gene/55651
